Organism: Homo sapiens
Source: Harmonizome dataset Carcinogenome Chemical Perturbation Carcinogenicity Signatures
Set type: small molecule perturbation
Association: gene-small molecule perturbation associations by differential expression of gene following small molecule perturbation
Measurement: gene expression by L1000 assay

Increased expression (23):
CDPF1, RGS2, MYLK, DNAJB2, SLC1A4, DDX10, STXBP1, INPP1, TGFBR2, SERPINB7, GSAP, SKIC2, HMOX1, UCN, SESN1, ACTG2, SATB1, INTS9, MMP1, KAT6B, TIMM17B, MTX2, RAB38

Decreased expression (32):
PSRC1, PPP2R3C, KIF14, DSG2, UBE2C, CCNB2, EZH2, HMG20B, LDHD, ASPM, PSMB8, CDC20, TOP2A, LBR, LSM8, BASP1, VPS28, MSN, DNAJC2, PLK1, MCM3, CDO1, TKT, NUSAP1, YKT6,
BID, CENPN, CDKN1B, GFPT2, CBR3, RBM12B, NCAPD2

Set: CRCGN015_MCF10A.WT.HP_24H:L02
aflatoxin-b1 32.1 um perturbation at 24 h in MCF10A.WT.HP (Carcinogenome)
